PF-00875133-00
Homo sapiens, DSigDB

Evidence: expression signature from Connectivity Map microarrays

Down in MCF7 cells (1):
- CYP1B1 (cytochrome P450 family 1 subfamily B member 1)

Up in MCF7 cells (15):
BHLHE40, BMP7, GDF15, EGR3, DUSP5, MAFF, EGR1, SPRY4, PHLDA1, NAV2, DUSP4, DUSP6, ETV5, EPHA2, FOSL1

Down in PC3 cells (6):
CYP1B1, DMP1, OTULINL, POLH, TMEM156, TNP2

Up in PC3 cells (1):
- FABP4 (fatty acid binding protein 4)
